9hr bortezomib (part 2 of 2)
Rattus norvegicus, Enrichr library TG GATES 2020

Set type: genes differentially expressed in rat or human cells and tissues after a compound
Resource: https://toxico.nibiohn.go.jp/english/

Genes, continued:
Eif3g, Lama3, Dars2, Fam124a, Kat14, Bub1, Ostn, Smco4, Spic, Igfbp3, Ehd4, Ripk4, Rpusd4, Capza1, Hgd, Kif5b, Rpa1, Cutal, Gnpat, EIF3J1, Thg1l, Mycbp2, Prdm4, Stk11ip, MCHM2,
Pomgnt1, Dbi, Stau2, Rgs5, Acox2, Pbx1, Gpam, Psmb7, Paip2, Wdr53, Gtf3c3, Mmgt2, Ppp1r21, Bri3, Skida1, Gcdh, Ctsc, TIC1, U2af1l4, Aldh3a2, Nob1, Amigo3, Dlgap4, C1rl, Dnaja1,
Rb1cc1, Nudt6, Ctsa, Pdlim5, Cacnb2, Btaf1, Atp6ap2, Klf6, Atp6v1a, Rnf6, Slc7a11, Zfp213, Abcc6, Sel1l, Plekhm2, Crybg2, Slc68a1, Nme7, Col1a1, Lats1, Arhgap11a, Unkl, Urod, Taldo1, Runx1,
Pdcd2l, St13, Cdc14a, Polr2m, Sqstm1, Psmc6, Clec2l, Nlrx1, Ppp4r3b, Wfdc2, Zswim4, Sart3, Shank3, Trmt112, Hsd17b13, Fh, Klhl2, Rpl27a, Plpp6, Orc6, Slc39a14, Hacl2, Coprs, Amigo1, Lrp2,
Pole, Ofd1, Hspe1, Cenpk, Ago2, Cetn2, Med28, Tmem67, Phrf1, Mpg, Tmem258, Ccnq, Zbtb49, Prune2, Mical3, Slx4ip, Clcc1, Ugdh, Got2, Pick1, Nmi, Ltbp3, Rarb, Cdc27, Fer1l5,
Gldc, Pkn1, Tars1, Ube2j2, Coq9, Pcca, Krtcap2, Gtpbp2, Slc13a2, Fam76b, Sh3bp2, Tbl2, Ndufb1, Kdsr, Oaz1, LOC102546766, Nbn, Mcm3ap, Exosc7, Myo6, Batf2, Phlpp1, Apool, Mrpl50, Cct5,
Fbxo7, Sphk1, Nr1i3, Ndrg4, Rps6kc1, Gas6, Parva, Acbd4, Tmem87b, Sybu, Nr3c1, Mrpl2, Zfp518a, Gbe1, Tap1, Hipk1, Mmaa, Il34, Tpm3, Bbs4, Os9, Park7, Bag5, Nhsl3, Fam53a,
Eif1ax, Ripk3, Leprot, GM50478, Sema3d, Ndufb10, Pcnp, Actn2, Rab3gap1, Nmu, Pias2, Arhgef26, Ch25h, Pi4ka, Fkbp11, Bccip, Slco2a1, Rnf41, Ints14, Cyp17a1, Dctn1, Cfap410, Rock2, Fam220a, Rbmxl1,
Edil3, Mccc2, Hpgd, Rad17, Anapc10, Mospd2, Hspb6, Icam2, Taf4, Cmc2, Pgam5, Sfxn5, C1h6orf120, Btd, Exoc3l2, Mlycd, Arpin, Snrnp25, Rrp9, Dad1, Tmbim7, Ehmt1, Syf2, Tepsin, Pigk,
Dkc1, Gmpr2, Scnm1, Camlg, Mdp1, Hectd1, Tmem230, Tra2a, Isoc1, Rps15, Stim1, Prkci, Alkbh5, Ca14, Ift88, Tmco1, Nedd8, Cdk8, Fat1, Mapk9, Popdc2, Spa17, C11h21orf91, Klf4, Dpy19l4, Itfg2,
Pno1, Nop53, Hcfc2, Usp47, Nsmce4a, Stradb, Anapc5, Kdm3a, Exosc5, APOO-PS, Samd9l2, Bnip3, Rras2, Zfp90, Lyst, Ube2e1, Akr1c3, Rnasek, Sfxn4, Lysmd2, Cfi, Hars2, Prpf4b, Col8a1, Mllt1,
Nxt2, Cc2d1b, Tmem259, Hgsnat, Rnf149, Lpin1, Tafa4, Tamm41, Hsd17b12, Sh3gl3, Nans, Atrx, Cdc123, Agk, Cdkn3, Ino80d, Hdip1, Rraga, Sult1a1, Polr3f, Magt1, Plxna2, Polr3c, Acvr1, Fastkd3,
Acaa2, B3galt4, Fdps, Nxpe2, Cdk9, Paqr7, Rassf6, Rerg, Pou6f1, Ppm1l, Plekhb1, Trmt61a, Paxip1, Mboat1, Tcf21, Gnl3l, LOC100911914, Lrsam1, Kctd3, Pla2g2a, Adh1-ps1, Kmt5a, Cmtr1, Steap1, Lrrfip1,
Zfp189, Pcp4l1, Ubr1, Cyp2a1, Hivep1, Txnl4b, Plaat3, Tab3, S100a8, Eif2ak1, S1pr3, Akr1c8, Nkiras1, Tmem41b, Sult1b1, C1h9orf40, Gnpnat1, St3gal3, Vamp3, Coq8a, Rmdn2, Prelid3b, Ubac2, LOC102550824, Tpmt,
Fmo1, Fam168a, Nras, Abca3, Zfp318, Ift57, Ddx50, Phc2, Hdac6, LOC100911030, GM10125, Adamts7, Cilk1, Bbs9, TMEM181A, Atp1b1, Prodh2, Abt1, Timm9, Mgst2, Prkab1, Nxpe1, S100a16, Arln, Copb1,
Trim3, Tra2b, Mgat1, C15h14orf119, Nr1i2, Wrap73, Spart, Fam149a, Baz1b, Sec11c, Rsrp1, Cbll1, Lamtor2, Ldha, Plin2, Fam3a, Sik2, Mbd2, Zfp593, Spice1, Mcpt1, Cdv3, Pmm2, Psmd13, Tcf19,
Sema6d, Cybb, Arl8b, Slc30a10, Rbm17, Tram1, Hsd11b2, Poglut2, Adtrp, Mtmr4, Scamp4, Cd2bp2, Brd8, Pomp, Rbp1, Glyctk, ZNF35, Palm2akap2, Mrps34, Nop14, Sh2d4a, Srrd, Rapgef5, Fcmr, Ttc39b,
Vars1, Fahd1, Armc8, Usp15, Mettl26, Sec24b, Cped1, Nfat5, Mat2a, Dynlt3, Rrp7a, Cct7, Ap1s3, Chpf, Lrpap1, Add3, Arih2, Nt5c3b, Rpf2, Nosip, Cldn10, Ctnna3, Cyp2c13, Lig4, Ppil3,
Sdc2, LOC100911506, Senp1, Gnb1, Tfip11, Tcp1, Tmcc1, Tmem68, Prr14l, Slc7a1, Spint2, Acot12, Ankrd17, Gstt2, Fmc1, Magohb, Dhrs11, Rps8, Dicer1, Zc3h13, Rhog, Rarg, Rangap1, Zfp597, Nsun2,
Psmd12, Polr1a, Emc4, Dnajc11, Cpne8, Sra1, Kiaa0232, Idh3g, Grb10, Tex2, Itprid2, Ldb2, Pdxdc1, Ptk2, Stimate, Fam171b, Tubb6, Ndrg2, Spry4, Acot3, Ldhd, Clpx, Arih1, Chmp1a, Foxo3,
Naa30, Akirin2, Pxdn, Smarcal1, Crot, Rasl10a, Selenoh, Abraxas2, Rps5, Zbtb40, Zfpm1, Serpine1, Gsta4, Uxs1, Clasrp, Twsg1, Arrdc3, Ubiad1, Abhd15, Atg5, Rhbdf1, Rasgef1b, Cpt1a, Mycl, Mat1a,
Vps33b, Pdcl3, L3mbtl2, Ptprn, Zpbp2, Ets1, Serpinb1a, Gpm6a, Hao1, Ngrn, Abhd4, Ptgs2, Gprasp1, Srpx2, Akr1b15, Axin1, Zfp772, Dnaaf5, Gpkow, Ppil1, Eri1, Timm21, Zswim6, Acsf3, Tspan6,
Tbxa2r, Gpr146, Rlf, Slu7, Xk, Acad10, Dtnb, Heatr5a, Mrpl24, Pex7, Mtmr6, Atf2, Pdp1, Tuba4a, Atg10, Rab18, Nmt2, Mdn1, Ndufa8, Metap1, Litaf, Grhpr, Nabp2, Mmut, Tmem87a,
Pigr, Eprs1, Med11, Hspbap1, Msrb2, Grb2, Spon2, Accs, Morc3, Irak1bp1, Klhl7, Cacybp, Rcan2, Oaz2, Kif21a, Scaf4, Adi1, Svip, Dcp1b, Rfx7, Plscr2, Mak16, Ltap1, Cisd3, Uqcc6,
Ddi2, Lsm12, Bptf, Retreg2, Vps72, Dennd2a, Cxadr, Sucla2, Ssrp1, Slc49a4, Ccl7, Fan1, St6galnac4, Dctn4, Mcrip2, Cd40lg, Agrn, Eef1g, Mtss1, Pced1b, Cxcl14, Tmem160, Ncdn, Arap2, Dpcd,
Tmem131, Sord, Xdh, Mpv17l, Tmem38b, Bmf, Mthfd2l, C1h19orf47, Brd9, Cuta, Pitrm1, Pet100, Serf2, Chi3l1, Smyd5, Plpp5, Zfp236, Pi4k2a, Serpind1, Mapk1, Hdgfl3, Tial1, Pradc1, F9, LOC100912002, LOC100911553,
Upp1, Ifrd2, Ube2d3, Nck2, Man2c1, Nup133, Slco1a6, Psd4, Senp2, Myo5b, Cog4, Srsf11, Sec61a2, Sec13, Ndufa6, Pogk, Otub2, Cyb5b, Clcn5, Trip11, Tagln2, Rbpj, Lrrc41, Atxn2, Brd1,
Ftcd, Zfp865, Sema6a, Rhobtb3, Xpa, Slc4a1ap, Rpp30, Lipe, Cpped1, Wdr11, Fgf1, Taf1d, Htra1, Slc41a1, Ubap2, Defb1, Tmem11, Cd68, Ranbp2, Tifa, Rab3ip, Znhit3, Mest, Safb2, Them7,
Grhl1, Tfpt, Serpine2, Usp42, Pnp, Vps4a, Mrpl22, Rxylt1, Magi3, Zng1a, Lemd2, Cpa3, Wdr3, Coasy, Dmtn, Nmrk1, Thnsl2, Cerk, Nid2, Coro7, Tpcn1, Polh, Xpnpep3, Zpr1, Ptpn1,
Taf1b, Zxdc, Nasp, Arpc5, Med15, Ctc1, Tm9sf3, Ndufv2, Fam135a, Cth, Dcn, Hmgxb4, Hpgds, Txndc11, Ide, Pxylp1, Cyyr1, Kif18a, Sacs, Ints1, Adra1b, Edrf1, Kat2a, Nek6, Prodh1,
Psmb9, Rab40b, Tmem59, Man1c1, Sympk, Or7a37, Stx17, Bin1, Tasor2, Klc1, Wtap, Rc3h1, Lmna, Tnpo3, Cep15, Bzw2, Tle2, Bche, Clca2, Emc1, Dbr1, Ube2o, Thoc5, Gpx1, Coa7,
Cela1, Ptprj, Art2b, Pak1ip1, Mmrn2, Faf1, Cdkal1, Fbxl15, Ubxn8, Hyal3, Ptrhd1, Syne1, Rbp4, Eloa, Acp2, Zbtb42, Aass, Cntrl, Cnppd1, Atg16l2, Ythdc1, Fsaf1, Zmynd19, Trit1, L3hypdh,
Slc17a4, Taf11l1, Slc43a2, Lgmn, Heatr4, Zfp455, Atad3a, Tm2d3, Mettl13, Hsd17b10, Acadsb, Wdr12, Cwc22, C1qa, Dhfr, Epha3, H2bc21, Appl2, Gcn1, Rnf31, Gpr155, Wbp4, Ddx42, Lsm4, Stk17b,
Ube3a, Pcnx1, Fkbp1a, Zfp317, Bst2, Slc34a2, Kiaa1958, Napg, Camta2, Zfp322a, Mks1, LOC120102855, Lamtor3, Yars2, RGD1311745, Arhgap42, Rasd1, Eif2s1, Specc1, Pnrc2, Atrn, Slc30a1, Stx4, Fem1b, Hes1,
Lmtk2, Epb41l5, Cpt2, Katnbl1, Aamp, Cpne7, Piezo1, Fbxo22, Atp6v1g1, Ap1m1, Txndc17, Calcb, Zfp777, Asph, Hnrnpll, Cnnm3, Crbn, Bola1, Pigx, Ccdc159, Impact, Zzz3, Sqle, Tstd3, P4ha2,
Tfdp2, Kti12, Morc2, Ppp1r3b, Med27, LOC684841, LILRB4A, Plbd1, Srd5a3, Slc13a4, Pnrc1, Snrnp48, Wwtr1, Cdkl2, Dnajc21, Sh3kbp1, Ubqln1, Rars1, Rrp15, Rnf25, A26C2, Pfdn4, Kyat1, Vamp7, Itpka,
Ascc3, Cpe, Mdh1, Pkd1, Enpp5, Sox7, Slc35f5, Fry, Sox4, Tbk1, Rtcb, Rpl22, Adh7, Casp8ap2, Haus8, TMEM167, Mettl9, Pnn, Nop56, Extl1, Slc37a1, Hnrnpdl, Snx11, Esyt2, Ccm2,
H1f0, Pold4, Ppp1r7, LOC102551991, C12h12orf43, Nrf1, Polr1g, Vdac3, Plekhm1, Nolc1, Tmem80, Rpl34, Map3k14, Ndufb11, Arl6ip5, Lrrc47, Ccpg1, Sbspon, Ppp5c, Cd320, Pebp1, Slc7a7, Mtx3, Strip1, Rab30,
Rela, Fam20c, Zfp958l1, Appbp2, Erg28, Slc35f6, Zfp729, Tdg, Gnai3, Obi1, Snx6, Mtap, Bcl7b, Borcs8, Rhbdf2, Apon, Nr1h3, Pmm1, Nudt22, Kdm2b, Ly96, Iah1, Smarcb1, Cdk17, Chchd6,
Ndufc2, Eif1-ps3, Tsr1, Rps23, Eef1d, LOC102550246, Bhlhe40, Zbtb34, Tkfc, Gipc3, Kcmf1, Fam216a, Kcnj14, Proser2, Golga7, Gmppb, Umps, Ikbip, Il7r, Mx1, Dpm2, Kbtbd2, Gpn1, Mmp24, Lsr,
Gbp2, Psmc2, Tab1, Rpl27, Zfp612, ZNF638, Mospd3, Tmsb4x, Rfx5, U2af1, Nploc4, Adprm, Adora2a, Psmg3, Eola1, H6pd, Polr2e, Dtd2, Pgls, Tmod1, Ptgfr, Zmat5, Psmc3, S100a10, IRGM1,
Sec22a, Ssc4d, Ppwd1, Pdcl1-ps1, Dmap1, Tyw1, Timcc, Poldip2, Papss1, Lrrc59, Nsd3, Mgam, Cog5, Cybrd1, Tmtc1, Qrsl1, Vps26c, Zfp770, Tmem63a, Slc66a1, Gmppa, Slc9a6, Ube2v2, Zmiz2, Chpt1,
Zfp532, Sf1, Atp5f1a, Nxt1, Stard4, Dele1, Hdac11, Mon1b, Rbm11, Mplkip, SUPT4A, Gfra3, Sidt2, Nol10, Tsr3, Jpt1, Lmbr1, Tomm34, Pard6b, Ttc4, Nadsyn1, Pigp, Atp5pf, Mmgt1, Naa16,
Bphl, Hcfc1, Siae, Ets2, Ocel1, Las1l, Tyw5, Mindy3, Pstk, Rnls, Ube2l3, Mmd2, Pacsin2, C8h11orf71, Slc25a45, Rsad2, Cisd2, Reg3b, Nup93, Slk, Fubp3, Elk3, Dedd2, Stac3, Tcta,
Pcgf3, Caprin2, Ckb, LOC102557498, Ltv1, Nol9, Ube2k, Utrn, Retreg1, Utp3, Mrpl34, Pgcka1, Xylt2, Krt10, Fam204a, Dennd2c, Zfand5, Lurap1l, Zmynd11, Cnot4, Hspb8, Slc25a1, Sys1, Malsu1, Pcolce,
Aurkb, Limd1, Tmem143, Zfp788, Nrn1, Atf4, Rab3d, Nrip3, Fgd5, Sc5d, Mrpl40, GM15772, Mvk, Timp1, Pdcd2, Jam2, Prf1, Agtpbp1, Tor1aip2, Rnf4, Gca, Rcn1, Ilf2, Trip12, Ndufc1,
Trim23, Nt5dc1, Ccdc3, B3galnt1, Ddb2, Arhgef15, Antxr2, Fdxr, Ccp110, Sorl1, Vamp8, P2ry12, Btbd6, Fam8a1, Carhsp1, Fnta, Pfas, Mapkapk2, Bfar, Ltn1, Ugcg, Col14a1, Dpm1, Sox11, Senp7, GM11808,
Eif6, Rnf181, Fabp7, Ttpal, Mast3, Gadd45g, Bola2, Hamp, Nap1l1, Abca1, Stfa2l2, Mtfmt, ZNF436, Cyp27a1, Sv2b, Ramac, Atp5po, Sez6, Smtn, Rnf115, Fgfr4, Ate1, Tmem161b, Mettl3, Tle1,
Arfgef2, Emilin1, Inhba, Tsc22d2, Rab5b, C1qc, Sox2, Cyp2c23, Rin3, Ccdc93, Pgpep1, Rasgrp2, Sft2d1, Tlk2, Dzip3, Smim19, Psmb4, Prss32, Mlst8, Nucb1, Etfa, Ppt1, Etnk2, Dgka, Lcmt1,
Sebox, Scaf1, Hnrnph1, Polg2, Pde12, Slc38a3, Sdf2, Nudt2, Trim35, Kat2b, Nnt, Mid1ip1, Klhdc8a, Dnajc4, Col6a2, Fkbp3, Scly, Selenow, Patl1, Vps4b, Dpp7, Ranbp3, Wac-ps1, Apoc4, Afdn,
Cxxc1, LOC102548944, Pkig, Sclt1, Pm20d1, Arf6, Prpf38a, Galt, Pcmtd2, Pfkfb1, Agpat2, Slc15a4, Aspa, Snx24, Mbnl3, Ndufb2, Mrpl55, Ambra1, Cd86, Stom, Klf5, Acmsd, Fzd6, Lox, Rpl18a,
Tbc1d8, Reck, Sorbs2, Dhx8, Zer1, Mthfd1l, Ceacam1, LOC100913005, Spdl1, Tspan7, Acox3, Zbtb43, Plekha1, Junb, Dnajc19, Podxl, Gdap2, Prorp, Baiap2, Prnp, LOC102552369, Lcn2, Rnf14, Arc, Mdm4,
Nlk, Mims1, Ncbp3, Tmem135, P3h3, Sltm, Srsf10, Cdk18, Mex3b, Snx4, Fam174a, Mdm2, Mrps2, Irak1, Cdca8, Ccdc9b, Paxbp1, Dnm1l, Rpl7, Snx10, Lpin2, Emg1, Suclg2, Ykt6, Tusc2,
Prpf39, Tmem256, Gpx4-ps2, Kdm8, Cry1, Copg2, Ift54, Zswim8, Dhrs4, Ctse, Ppp2r3b, Rrp8, Gins4, Arfgap1, Gchfr, Mettl8, Dpyd, Cpn1, Cemip2, Atp6v1f, Ccdc149, Steep1, Alkbh3, Pabpc1l2a, Cpd,
Zfp568, Plcb3, Cby1, Stn1, Cidea, Fn3krp, Supt5-rs1, Txlng, Ankrd12, Slc35d2, Tmem185a, Hars1, Pptc7, Sars1, Oga, Rdh5, Pced1a, Nkain1, Mcmbp, Dnajc3, Spns2, C1h19orf33, Smyd3, Zc3h18, Fig4,
Ca7, Prss23, Ctnnbl1, Ndrg1, Irf1, Zbtb4, Apol7a, Cebpd, Ift38, Kitlg, Zdhhc23, Ntmt1, Thnsl1, Naa15, Hpse, Dnase1l3, Npas2, Cdo1, Rpap2, Msrb1, P2rx7, Tollip, Zyg11b, Ppp3ca, Esrrg,
Pdgfc, Cgref1, Smarcc1, Cblb, Zdhhc18, Chmp6, Wdr75, Foxh1, Mib2, Kcnj15, Wapl, Herpud1, Ipo5, Slc18b1, Icam1, Prdx4, Pcdh18, Pcmt1, Rps6ka3, Cers5, Foxa1, Eif4a3, Pdzph1, Tnfsf13, Cfap20,
Ppie, Timp3, Spata2L, Zfyve16, Akr1c3l1, Tnpo1, Dgat1, Myl12b, Oxsm, Ccdc25, Slc22a25, Nek3, Ca5b, Gusb, Tardbp, Kctd9, Eif3a, Pbxip1, Sccpdh, Ucp2, Man1b1, Sf3b5, Sumf2, Svil, Nr3c2,
Zfp68, Ctdspl, Ssb, Mllt10, Plgrkt, Rplp0, Pin1, Nt5c3a, Ddx27, Smim22, Rnf39, Tars2, Cep152, Esf1, Fntb, Lancl1, Sfxn1, Epc2, Plbd2, Ctsh, Dapk2, Slc1a4, Cryl1, Prox1, Tbc1d31,
Dhx57, Abca8, Nat8, Mrnip, Dhrs3, Nqo2, Casp4, Rbfox2, Phf23, Nit2, Timm10b, Arpc2, Rps16, Rnmt, Fosl1, Ash1l, Xpo1, Slc16a12, Serp1, Nup88, Stx3, Ubr2, Ank3, Zbtb21, Vangl1,
Akr1c14, Slc6a13, Nkiras2, Utp14a, Gpr108, Gba1, Impa1, Slc26a6, Atp6ap1l, Ppfia1, Gcc2, Usb1, Sdf4, Srsf2, Tpp1, Nufip2, Zbtb7b, Fam98a, Snx25, Cd4, CALM5, Hmg20b, Uba2, Mttp, Havcr1,
Mthfs, Aox1, Mapkapk3, Tiprl, Ppil4, Micall1, Gadl1, Tysnd1, Akap5, Idnk, Ppa1, MTERF1A, Xiap, Vill, Acsm3, Polr1d, Txlna, Gse1, Maff, Dpp8, Erln, Pla2g4a, Slc7a8, Osbpl1a, Gadd45gip1,
Ptgs1, Noc4l, Abcc2, Mapre1, Ildr2, Paqr9, Med10, Kmo, Hspa1a, Pdzd11, Aspm, Gna12, Dph5, Uros, Tsc1, Mapk6, Oxsr1, Psma4, Cnih1, Setx, Naa10, Nfil3, Cdk5rap3, Nop58, Polr3b,
Suox, Trub2, Dcaf10, Dynll2, Kiaa0040, Fstl1, Haao, Cyb5r3, Stat5b, Trappc12, Ndufaf7, Rbm22, LOC100912041, Shisa3, Olr59, Mlxip, Gstm7, Wfdc21, Dimt1, Ube2b, Ghitm, Nrep, Orc4, Fcf1, Slc9d1,
Agtr1a, LOC102554695, Tom1l1, Cdkl5, Fundc1, Rtp3, Lman2l, Rbl2, Zfp618, Hsd17b6, Cystm1, Wasl, Zmym4, Kctd10, Slc23a2, Fabp5, Atp2c1, Slc7a6, Pvr, Ssr1, Opa3, LOC102554026, Fbxl5, Mbtps2, Rasgrp3,
Rbbp6, Kifc2, Psmd11, Hmgcs2, Plxnb1, Sdhc, Rrp12, Szrd1, Hycc2, Rnf44, Adamtsl4, Iyd, Srp54a, Zfp512, LOC685590, H19, Lbhd2, Acp1, Cyp2u1, Rpl13a, Mix23, Bbox1, Zfp426, Psma1, Prpsap2,
Flii, Comtd1, Papola, Psat1, Myadm, Pfn2, Cwc27, Mios, Vipas39, Gga1, Manba, Cox19, Dennd2d, Id1, Tbl1xr1, Amz2, Cxcr3, Myc, Gars1, Adhfe1, Cpox, Dgkd, Slc50a1, Slc25a33, Tprn,
Fbxo9, Get4, Nos1ap, Edc3, Gsap, Mtrf1l, Tmem204, Ghrl, Olfml1, Fbxw8, Actl6a, Zfp874b, Zfp142, Rnf20, Rpl11, Ppp1r8, Nol3, Vamp5, Slain2, Ptpn6, Rusf1, Gpnmb, Crcp, Egr2, Gtse1,
Rbm7, Vamp1, Dcaf8, Sirt2, Mphosph10, Sepsecs, Ctdsp2, Minpp1, Srp68, Lix1l, Tgfbi, Thyn1, Aldh5a1, Akirin1, Idua, Nle1, Kbtbd3, Snrpd1, Smn1, Cdc23, Gpt2, Gprasp2, Sac3d1, Pkn2, Armc5,
Mecp2, Uck1, Ccnb2, Slc6a4, Vtn, Slc12a4, Igip, Nudt13, Zfp275, Irf6, Oxld1, Pafah1b2, Abcg8, Asb13, Ttc38, Cfap298, Tns3, Tm2d2, Kdm5c, Cul2, Wdr48, Agpat4, Cbx2, Chm, Rab3a,
Zfp703, Tagln, Rps15a, LOC100909490, Slc11a2, Eppk1, Nucb2, Plxnb2, Lect2, C19h19orf53, Elf1, Pacs1, Urm1, Lrif1, Afap1l1, Bmp6, Kgd4, Cd99l2, Nop16, Cdkn2aip, Fdxacb1, Trappc6a, Cab39, Pld4, App,
Casp7, Bdh2, Sf3a3, Zfp330, Cavin2, Cemip, Ube2s, Ezr, Ldb1, Mocs2, Prkar2a, Neu2, Clcn7, Taf9b, Peli2, Dctpp1, Slc26a8, Ppif, Tmem184c, Cyp8b1, Frs3, Ncbp1, Akap7, Wdr26, Alg1,
Prr13, Fah, Abhd13, Ptpn12, Ubtd2, Cnot7, Tpcn2, Ints2, Sertad1, Ddx21, Cirbp, Rad52, C2h4orf33, Psmc5, Pex11a, Dpf2, Atp8a1, Taf3, Tsg101, Nectin2, Axl, Bag1, LOC100912449, Cnnm2, Slc22a23,
Osgin2, Hspbp1, Pltp, Abcf1, Ddx49, Tent5c, Brd4, Ganab, Smim24, Epc1, Ice1, Arpc5l, Slc6a9, Slc3a1, Dus4l, Brd10, Rufy3, Utp15, Serpina7, Ap3s2, Bod1, Prpf18, Pabpc1, Ago1, Wdr18,
Fn3k, RT1-CE5, Zfp512b, Sfmbt2, Snx2, Slc1a2, Csnk2a2, Furin, Nags, Mrpl19, Tent2, Abcb6, Purb, Mettl14, Hmgn2, St6galnac6, Trmt1, Papolg, Dync2i1, Ipo11, Fam180a, Ube2h, Tmem98, Rpp40, Parn,
Ddit3, Ccdc97, Rangrf, Homer1, Utp18, Stab1, Ptrh1, Chic2, Deptor, Actr2, Rps24, Elof1, Tmem97, Rbms1, Pinx1, Nr1h4, LOC100365089, Ccdc112, Cyp4a1, Efna1, Abcf3, Agap3, Vgll4, Rbsn, Kng2,
Cln5, LOC102547700, Prr5, Ptdss2, Sh3bp5, C3h9orf78, Bnip2, Maged2, Mnd1, Ino80e, Slc7a2, Bcat2, Elk4, Gatd3a, Lpcat3, Huwe1, Kcnk5, Tp53inp2, Pcp4, Nup155, Sowahc, Ccng1, Arhgap23, Slc35e1, Ifrd1,
Kars1, Bcl3, Narf, Synpo, Aif1, Nifk, Ddx23, Cyp2f4, Usp10, Morf4l2, Ddt, Slc22a18, Klc4, Nutf2, Lhfpl2, Irs2, Wars1, Myo10, Usp30, Mrpl21, Mgat4b, St3gal6, Zfp61, Tyw3, Lsm1,
Lmf1, Ctnnal1, 2610008E11Rikl, Kpna3, Cdc37l1, Bud31, Smg5, Eif4g3, Dsg2, Hoxb2, Tango2, Gmeb2, Fabp12, F5, LOC100360470, Vhl, LOC100909729, Mpc2, Mfsd6, Tnfaip1, Nup98, Csrp2, Hyi, Nmnat3, Pdcd11,
Tmem47, Adgrl1, Prmt7, N4bp1, Srxn1, Mccc1, Med19, Simc1, Tgfbrap1, Ube2n, Ncapd2, Ppm1k, Grb14, Cldn14, Vcp, Rbms3, Prkcz, Tor1aip1, Rps6ka5, Ugt2b34l1, Adam11, Ptpdc1, Drgx, LOC257650, Thtpa,
Dgkz, Palld, Trim36, Afmid, Ccny, Pik3c2g, Ell2, Golga5, Crb3, Pon1, Lactb2, Gtf3c5, Psma2, Tchp, Dag1, Arrdc4, Nek9, Dnajc2, Orc5, Acap3, Golgb1, Snap23, Stt3b, Aldh1a1, LOC102548199,
Poglut3, Adss1, Dctn5, Tmem203, Hnrnpf, Blzf1, Vps35, Srd5a1, Palmd, Bcl9l, Lrp12, Antkmt, Sbds, Tpm2, Ogfr, Mgat2, Sh3bgrl3, Sptssa, Erbb3, Shroom2, Lyve1, Nrbp2, Mfsd12, Cpsf7, Ccdc186,
Serpinf2, Agps, Nupr1, Krt79, Stard10, Crym, Hikeshi, Gmps, Prkx, Entpd4, Gng12, Krabd3, Gpr68, Anpep, Fbn1, Pde4b, Ctr9, Ifi30, Idh1, Selenbp1, Ttc7b, Zfp609, Mrpl49, Hic1, Acat2,
Rala, Ino80b, Pabpc4, Abtb1, Dus1l, Cdc42ep4, Tmbim6, Me3, Lgals2, LOC100910558, Pofut2, Ccdc86, Ruvbl2, Zwint, Desi1, N4bp2l2, Wipi1, Skic2, Sugct, Ywhag, Ier5, Ttc36, Eml2, Ufd1, Rab10,
Map3k20, Nup43, Mt2, Ino80c, Depdc5, Casp2, Brf2, Vasn, Traf3, Ccni, Grn, Rpl18, Akap8l, Galnt2, Gpatch8, C5l1, Cebpz, Ankrd44, Uba3, Mtfr1, G3bp1, MOBQ4, Utp11, Ttc8, Ano7,
Tapt1, Kras, Hjv, Slc25a48, Dhx16, Echdc2, Arvcf, Sptlc2, Alad, Etfrf1, Nxf1, Pdcd4, Slc19a2, Ptpn18, Dyrk3, Cstpp1, Hps3, Dixdc1, Rsbn1, Nt5e, Setd5, Psmf1, Pelo, Bnip3l, C20h6orf136,
Appl1, Asah2, Hace1, Atg9a, Usp18, Ptprc, C2h3orf80, Gpld1, Rin2, Pkp4, Dhx37, Lsg1, Stxbp5, Ift122, Dstyk, Gpsm2, Znrf1, Noc2l, Pxmp2, Rdh7, Slc46a3, Pias3, Tmem179b, Kpna6, Polr1h,
Spryd7, Tmlhe, Carm1, Krt87, Fip1l1, Sprr1a, Pip4k2b, Gpx7, Hcst, Tyk2, Kif3b, Oaf, Cul1, Cdc25a, Tmed3, C1qtnf1, Rbm15b, H2az1, Cux1, RPL31-PS25, Gne, Mcl1, Zfp280d, Btg2, Sppl2b,
Armc9, Patz1, LOC102546784, Adgrf5, Spc25, Jmjd8, Tmem141, Sh3pxd2b, Ythdf3, Cdadc1, Capn10, Sgf29, Cenpm, C4bpa, Tbccd1, Ddx20, Aqp7, Plin3, Khdrbs3, Nckap1, Myl9, Sema4g, Pecr, Eif5a, Polb,
Anapc11, Pparg, Helq, Gfm2, Tmem205, Rbfa, Nfatc4, Mipep, Naga, Inpp5f, Sdad1, Sf3b2, Eef1e1, Rab8b, Bmp8a, Cep120, Atp5f1c, Haus6, Slc39a6, Adgre1, Fxyd6, Gtf3c4, Nmnat1, Cd5l, Gtf2h1,
Mllt11, Socs6, Pex39, Psmb1, Xab2, Zfyve27, Iws1, Akap11, Yars1, Arrb1, Tcn2, Ppid, Ethe1, Klhl22, Reep6, Ing1, Nmd3, Spc24, Hdac4, Hspa9, Cant1, Ninj1, Degs1, Cyp26a1, Rara,
Pus1, Lss, Pear1, Rufy1, A1cf, Mta2, Pusl1, Rcc2, C1h11orf24, Nmt1, Usp13, Rybp, Corin, Ubash3b, Dhx38, Mmadhc, Nphp1, Ndufs2, Bloc1s1, Snrpb2, Srfbp1, Smlr1, Mrpl15, Capn2, Slc30a4,
Itpkc, Irf2bpl, Clybl, Iqgap2, Rassf3, Pot1, Fnip1, Kyat3, Hoga1, C20h6orf89, Cfhr4, Pskh1, Mtfp1, Itgb5, Puf60, Dsc2, Sgms1, Lsm14a, Mrpl3, Stra6l, Slc39a4, Ccdc77, GM20517, Rnf5, Adh4,
Rabgef1, Sri, Phgdh, Psme4, Pip4p2, Lims2, Kank2, Zbtb10, Fhip2a, Hip1, Ppib, Atp6v0d1, Tasor, Chuk, Tlcd4, Ppp4r2, Atraid, Ces1d, Txndc5, Gtpbp1, Tex10, Tfrc, Polr1f, Syngr1, Pals1,
Rnf111, Setd4, Ralgapa1, Clec4a3, Arf2, Ifi35, Srebf2, Ubn1, Ssr3, Apom, Akap12, Arrb2, Zfand1, Trex1, Cyp2a2, Epb41, Glb1, Sergef, Sptssb, Cdkn1c, Ube2f, Sh3tc1, Ptpmt1, Hinfp, Leo1,
Psph, Tom1l2, Cfl2, MFSD14A, Dusp2, Arsb, Eps8l2, Slc25a12, Clic4, Mtch2, Il1a, Dnajb1, Tbkbp1, Ube4b, Krit1, Ccnd1, Grk6, Fez2, Plaur, Pros1, Eif3d, Brox, Ctsl, Adh1c, Chsy1,
Tbc1d14, Gpatch4, Pdia6, Ap2m1, Phf5a, Plp1, Snx21, RGD1559600, Zw10, Rarres1, Vapa, Ppara, Ntpcr, Dbp, Hspa4, Calml4, Ankrd10, Tsen15, Dmgdh, Dap, Acbd3, Ube2z, Creb3, Rbm28, Pla1a, C9orf72,
Phkb, Arfip1, Samd4b, Bcl2l11, Acot2, Ech1, Sprtn, Bclaf3, Myo7b, Acvrl1, Sf3a1, Terf2ip, Rnf213, Zfp706, S100a5, Cd59b, Pdcl, AK3L2-PS, Dtwd2, Phlda2, Evi5, Ccn2, Chfr, Gorab, Snrpa1,
Rnf138, Bmal1, Tmem62, Tpgs2, Tlr8, Scpep1, Aifm1, Xtbd1, Unc119b, Dcaf11, Aqp11, Psip1, Bola3, Pak2, Lsm8, Ppp1r15b, Tbc1d15, Dab2ip, Sigirr, LOC100909491, Dock7, Trafd1, Ash2l, LOC100912031, Isoc2b,
Cmip, Pdlim2, Plaa, Pgm1, Arhgef10, Stard8, Pmpcb, Trhde, Slc20a2, Fam167b, Sorbs3, Fabp1, Vdac2, Cfd, Cers2, Txndc9, Arl6ip4, Afg2b, Gzma, Pdk1, Nipsnap3b, Arhgap18, Tex30, Cdip1, Sox6,
Washc4, Kmt2e, Apex1, Ptprs, Bdp1, Rnasel, Map3k4, Cxcl13, Bad, Arl10, Cd47, Map6, Ubl7, Colec11, Ptges3l1, Smc3, Scfd1, Bcat1, Cd37, Trappc1, Agpat5, Srpk1, Cfdp1, Hmcn1, Plekha4,
Nek7, Kif18b, Tnip2, Atr, Khsrp, Rpn1, Nr2c2ap, Med13, Atf5, Wdr89, Arhgef28, Dhcr7, Haus7, Kctd6, Dcun1d4, Ipmk, Immp1l, Ddx52, Tmem79, Prmt3, Arl2bp, LOC100911806, Tmem120a, Stx12, Dusp6,
Fahd2a, Elp1, Snapc3, Man2b1, Nipbl, Loxl2, Nipsnap1, Eif4b, Rdh11, Cyp2c22, Syncrip, Whr1, Atp6v1b2, Fasn, Fuca1, Wasf2, Hsp90b1, Arpc1b, Ctdspl2, Qdpr, Gramd2b, Smap1, Plcxd2, Sbf1, Trpm7,
Tnfrsf26, Ccrl2, C2h1orf52, Klhl24, Rxrg, Cdk2ap1, Rpl35, Mrpl51, GM14744, Atpaf1, Anp32a, Dtd1, Gas5, Stk40, Cd7, Pip5k1c, Dnph1, Aplnr, Gmfb, Ipo13, Trim26, Aqr, Xrcc4, Lgals1, Nop9,
Ltbp4, Gns, LOC100912167, Aldh6a1, Nat8f4, Trappc9, Mtf1, Ablim1, Bcl10, Cox16, Pxn, Smg7, Prc1, Araf, Fnip2, Prxl2b, Mmp3, Ube2j1, Csrnp1, Slc66a3, Fam13c, Clec4f, Med30, Chchd10, C10h17orf58,
Tbc1d19, Strn4, Armc7, Arap3, Anapc13, Nfib, Nup153, Evl, Aagab, Shq1, Srrm2, Ercc3, Kptn, Paox, Ndufb7, Wwp1, Otc, Unc93b1, Pold1, Txnip, Snrnp200, Dido1, Mid2, Hip1r, Dlc1,
Slc10a2, Ppp1r2, Rrp1, Tfap4, Tmem209, Acot4, Snrpd3, Psenen, Slc66a2, Miox, Myh11, Rbm4b, Tmem150a, Trim28, Nid1, Pcdha6, Ints6l, Irag2, Mrps18b, Gcnt4, Ccdc22, Mrpl9, Aldh1a3, Slamf9, Mettl5,
Exoc6b, Cebpg, Slc6a8, Maco1, Pdk4, Mthfsd, Rab29, Qsox2, Tmem53, Rab11fip5, Zdhhc5, Ttc7a, Trim8, Nubp2, Dbnl, Fuca2, Ing4, Ilkap, Gpr19, Acss2, Glyatl2, Gemin5, Tubb5, Rpl14, Eif2ak2,
Brcc3-ps7, Fam13a, Atxn3, Arpp19, Sirt4, Suv39h2, Rasal2, Mthfd1, Sdcbp2, Mdc1, Rc3h2, Tirap, Luc7l1, Meis1, Parp2, Anp32e, Tnfaip2, Pclaf, Cish, Exd2, Tgs1, Aplp2, Aff4, LOC102554630, Prrc1,
Rad23b, Ptger3, Riox2, Ehd3, Slc25a23, Dusp18, Lgsn, Mbd1, C8b, Cmas, Vps13c, Slc5a3, Nlrc5, Bsdc1, Serpinf1, Lrp8, AMD2, Dram1, Ints10, Rbm10, Mrpl48, Tmem140, Setd1b, Elp2, Sptbn2,
Slc2a9, Atosb, Socs3, Tnk2, Vcan, Adamts10, Rnf152, Ddx47, Eps15, Macir, Eif2d, Sephs2, Nprl2, Med17, P2ry14, Kif3a, Nif3l1, Rbm47, Sdc1, Gadd45a, Slc25a42, Mxi1, Ugt2b1, Lrrc8e, ZNF346,
Fbxw17, Abhd3, Cyp4f6, Tent5a, Ero1a, Nol12, Ipo7, Trmt10a, Kpna1, Armcx3, Sp140, Il1r1, Golt1b, Xrcc5, Ssh2, Itm2c, Hsd17b7, Tdrd7, Snx33, Bloc1s6, Api5, Pcbp1, C10h1orf35, Ercc4, Sgta,
Polr1e, Prpf4, Psmb10, GM20498, Wdfy1, Disp1, Pi4k2b, Xpnpep2, LOC102549726, Apln, Uqcc1, Pcmtd1, Slc40a1, Ca1, Ap1ar, Josd2, AY036118, Gba2, Pdlim7, Commd6, Gys2, Cmtm8, Aldh1b1, Mpeg1, Rreb1, Zfp511,
Hs2st1, Fem1c, Nopchap1, Echdc3, Edc4, Exo5, Msi2, Pon3, Csf1, Psmc4, Alas1, Gpn3, Ermard, Myo1b, Topbp1, Bbln, Ferry3, Gpd1l, Gabpa, Aarsd1, Copz2, Rxra, Sdcbp, Sh3yl1, Drap1,
C7h8orf33, Cdt1, Dapk1, Nupr2, Manbal, Rbm8a, Smyd4, Lto1, Agpat3, Timm17a, Rbms2, Cdk2, Eif5b, Cops4, Ncor2, Mb21d2, Itga1, Phf19, Evi2b, Ndufa11, Ino80, Tmem245, Adarb1, Phtf1, Frmd6,
Lrtm2, Gata4, Tob2, Sdhaf3, Efr3a, Rab24, Slc2a1, Ifnar1, Hsd17b2, Mcee, Banf1, Psmc1, Itgav, Zscan5b, Hdhd2, Slc25a15, Hook1, P2rx4, Rapgef4, Agxt, Zmat3, Mrpl17, Tmem260, Coq10a, LOC102557354,
Tacc3, Macf1, Polr3d, Ubl5, Ilf3, Gbp7, LOC102553917, Sgms2, Grb7, Csad, Cnot11, Slco1a1, RGD1306474, Spink1, Tesk1, Ppan, Tmpo, Hsf1, Flvcr2, Arsg, Thoc2, Zfand2a, Serpina3m, Arhgdib, Ankrd42,
Edn1, Abi3bp, Slc1a3, Cyp1a1, Dctn2, C7h19orf25, Mtmr2, Sdc4, Selenos, Gdf11, Lamtor4, Xpo6, Polr3g, C3h9orf50, Upf3b, Tbc1d8b, Psmd5, Lysmd4, Asgr1, Clec1b, Fcgr3a, Aldh2, Prelp, Map2k1, Slc33a2,
Rab7b, Nedd9, Daglb, Pdzrn3, Id4, Spsb1, Nab2, Sbno1, Cgrrf1, Rps13, Thrsp, Smim7, GM9833, Cttn, Ctsd, Afg2a, Crebzf, Invs, Mgst1, Fabp2, Snrpe, Vipr1, Zfp764l1, Wac, Trrap,
Dmpk, Wdtc1, Ocrl, Cd1d1, Nceh1, Sash1, Entpd5, Usp9x, Tcea3, Mrpl46, Donson, Dclre1b, Trmt10b, Chd3, Mrps16, Tcf7l1
